Set: PNU-0251126-3692
Species: Homo sapiens
Database: Harmonizome dataset CMAP Signatures of Differentially Expressed Genes for Small Molecules
Set type: small molecule perturbation
Association: gene-small molecule associations by differential expression of gene following small molecule perturbation
Measurement: gene expression by microarray

Increased expression (97):
CNTNAP2, NPC1, EXOSC2, SERHL2, CD200, TRPM3, WNT16, ODAD2, ASTN1, SPP1, NDOR1, TNS1, WDR55, SYT11, KCNMB2, CCL22, PAFAH2, RARA, NAB2, ADCK2, TMEM259, N4BP2L1, RECQL5, SFI1, LSM14B,
BAZ2A, CACNA1I, CHAT, P2RY14, LOC100294391, FAS, BMP7, TBL1Y, RUNX1, TMPRSS15, SMPDL3B, PTPRN2, GPLD1, PCYT1B, CCR5, SLC34A2, GZMK, KIAA0319L, MEF2C, CDC14B, NNAT, PLD1, ALOXE3, STAT2, EXPH5,
ARID4B, ATP5MC2, CRTC1, JPT2, SERPINB13, R3HCC1L, ECE1, MOBP, OR2B6, NDUFB7, F13A1, GTF2I, CDC14A, DPYSL3, CASP2, CTSS, CHM, TAT, ALDH3B1, HMX1, GK, PLCB1, GRM4, RHEB, OBSCN,
COL10A1, EPHA5, TYRO3, IDS, PLK3, TMT1A, COPZ2, CPB2, GGT1, GLP1R, BLTP1, LCP2, DCAF15, DGCR5, TRIM3, ATN1, N4BP1, SFTPB, THEMIS2, MFN2, AICDA, NOS1AP

Decreased expression (98):
ABCA11P, AMT, ARC, ARID3B, BTF3P12, C1QTNF3, C1RL, CCDC71, CDK20, CDK3, CDON, CEP41, CLBA1, CPED1, CRYBG2, DAGLA, DDN, DIO3, DLK2, DNAJC28, DSCAM, DUSP2, DZANK1, EGLN3, EPHA4,
ERN2, ERO1B, EXOSC1, GAN, GBP2, GEMIN8, GLS2, GNAT2, GNG7, GNL3LP1, GPR19, HDAC7, HOXB2, HOXC11, HSD17B1, IFI6, IL15RA, IL17RB, IRAK4, KCNMB4, KCNS1, KCTD17, LHPP, LMTK2, LOC100127972,
LRRK1, MAGEH1, MAK, MBNL3, MEGF8, METTL25B, MRNIP, MRPL41, MTA2, MXD3, MYLK, NKX3-2, NPHP1, NT5M, PADI1, PAQR4, PCBP4, PCDH17, PGP, PHF14, PICK1, PLEKHB1, PREX2, PRR14L, RAB4B,
RASSF8, REM1, RNF122, RPRM, SAYSD1, SCGB2A2, SMO, SMPD2, ST3GAL5, SYCE1L, TBKBP1, TCEAL2, TESPA1, TFAP4, TRPV6, TUBA3C, VASP, VN1R1, WDR4, ZNF214, ZNF528, ZNF639, ZNF702P
